# spectinomycin-3327

Organism: Homo sapiens
Source: Harmonizome dataset CMAP Signatures of Differentially Expressed Genes for Small Molecules
Set type: small molecule perturbation
Association: gene-small molecule associations by differential expression of gene following small molecule perturbation
Measurement: gene expression by microarray

Increased expression (99):
A2M ADAMTS13 ADGRA2 ALCAM ALDH3B2 ALDOB APAF1 APBA2 ARID1A BTF3P11 C1QB C3AR1 CACNA1I CACNB2 CASP2 CDKAL1 CES3 CFTR CHRNA6 COL5A2 CRYBB2P1 CXCL12 CYP2A7 DENND5B DHX34
DNAJA4 EDNRA EGR3 EPS8L3 FAM131A FAXDC2 FGF18 FST GJA4 GK GNAT2 GNL3L GRM6 HAO2 HEG1 HFE HNRNPM HSP90B1 HSPB6 IDI2-AS1 ITGB3 JAK2 KDM4B KLF12 LAMA4
LDLRAD4 MAP2K7 MYH14 MYOF NFKBIB NHERF2 NPY1R NPY4R NR4A1 OMG PARD6B PDGFB PDZK1 PGR PIP PLK4 PML PMS2P3 PODNL1 POFUT1 PPP2R2B PRLR RAB35 RASA3 RND1
RPS4Y1 RRBP1 RSPH14 RUNDC3A SAG SERHL2 SIGLEC7 SLC24A1 SLC39A9 SPARC SRSF5 STMN1 STRN SUGP1 TIMP3 TRIM10 TRIM68 VAMP5 VPS13B WDR55 WDTC1 ZFP37 ZNF480 ZNF589

Decreased expression (100):
- ACSF2 (acyl-CoA synthetase family member 2)
- ADGRE5 (adhesion G protein-coupled receptor E5)
- ALDH1A3 (aldehyde dehydrogenase 1 family member A3)
- BAHCC1 (BAH domain and coiled-coil containing 1)
- BBS7 (Bardet-Biedl syndrome 7)
- C10orf88 (chromosome 10 open reading frame 88)
- C14orf93 (chromosome 14 open reading frame 93)
- C19orf73 (chromosome 19 open reading frame 73)
- CCDC25 (coiled-coil domain containing 25)
- CCDC69 (coiled-coil domain containing 69)
- CCDC85C (coiled-coil domain containing 85C)
- CCNK (cyclin K)
- CHRM3 (cholinergic receptor muscarinic 3)
- CHST11 (carbohydrate sulfotransferase 11)
- CIC (capicua transcriptional repressor)
- CRIP1 (cysteine rich protein 1)
- CUL9 (cullin 9)
- DDIT3 (DNA damage inducible transcript 3)
- DGCR11 (DiGeorge syndrome critical region gene 11)
- DNM1 (dynamin 1)
- EFNA1 (ephrin A1)
- EPHA2 (EPH receptor A2)
- EPHA4 (EPH receptor A4)
- ERMAP (erythroblast membrane associated protein (Scianna blood group))
- ERN2 (endoplasmic reticulum to nucleus signaling 2)
- EXOC6B (exocyst complex component 6B)
- FANCC (FA complementation group C)
- FER (FER tyrosine kinase)
- FLCN (folliculin)
- FOXI1 (forkhead box I1)
- GNG13 (G protein subunit gamma 13)
- GTF2H3 (general transcription factor IIH subunit 3)
- H1-3 (H1.3 linker histone, cluster member)
- H4C4 (H4 clustered histone 4)
- HCAR3 (hydroxycarboxylic acid receptor 3)
- HDAC5 (histone deacetylase 5)
- HDAC7 (histone deacetylase 7)
- HOXA4 (homeobox A4)
- HOXC8 (homeobox C8)
- IKBKE (inhibitor of nuclear factor kappa B kinase subunit epsilon)
- IKZF5 (IKAROS family zinc finger 5)
- IL1RAPL2 (interleukin 1 receptor accessory protein like 2)
- JUNB (JunB proto-oncogene, AP-1 transcription factor subunit)
- KBTBD11 (kelch repeat and BTB domain containing 11)
- KCNN4 (potassium calcium-activated channel subfamily N member 4)
- KLF7 (KLF transcription factor 7)
- LAMP3 (lysosome associated membrane protein 3)
- LZTS3 (leucine zipper tumor suppressor family member 3)
- MAB21L4 (mab-21 like 4)
- MAP1S (microtubule associated protein 1S)
- MAST3 (microtubule associated serine/threonine kinase 3)
- MYOZ3 (myozenin 3)
- N4BP3 (NEDD4 binding protein 3)
- NCALD (neurocalcin delta)
- NEK11 (NIMA related kinase 11)
- NFKBIL1 (NFKB inhibitor like 1)
- NPFFR1 (neuropeptide FF receptor 1)
- ORAI3 (ORAI calcium release-activated calcium modulator 3)
- PCDHB3 (protocadherin beta 3)
- PIM2 (Pim-2 proto-oncogene, serine/threonine kinase)
- PLA2G4C (phospholipase A2 group IVC)
- PLCB3 (phospholipase C beta 3)
- PLCD1 (phospholipase C delta 1)
- PLEKHO2 (pleckstrin homology domain containing O2)
- PLOD3 (procollagen-lysine,2-oxoglutarate 5-dioxygenase 3)
- PRR15L (proline rich 15 like)
- QPCTL (glutaminyl-peptide cyclotransferase like)
- RAB5B (RAB5B, member RAS oncogene family)
- RIN2 (Ras and Rab interactor 2)
- RNF208 (ring finger protein 208)
- RNF43 (ring finger protein 43)
- SCGB2A2 (secretoglobin family 2A member 2)
- SERPINE2 (serpin family E member 2)
- SERPINF1 (serpin family F member 1)
- SGCG (sarcoglycan gamma)
- SKI (SKI proto-oncogene)
- SLC12A6 (solute carrier family 12 member 6)
- SLC25A23 (solute carrier family 25 member 23)
- SLC35C1 (solute carrier family 35 member C1)
- SLC4A2 (solute carrier family 4 member 2)
- SLC4A8 (solute carrier family 4 member 8)
- SLC8B1 (solute carrier family 8 member B1)
- TBC1D2 (TBC1 domain family member 2)
- TDRD1 (tudor domain containing 1)
- TFAP4 (transcription factor AP-4)
- THRAP3 (thyroid hormone receptor associated protein 3)
- TNRC6B (trinucleotide repeat containing adaptor 6B)
- UBQLN4 (ubiquilin 4)
- USP19 (ubiquitin specific peptidase 19)
- VIPR1 (vasoactive intestinal peptide receptor 1)
- WDR19 (WD repeat domain 19)
- WDR25 (WD repeat domain 25)
- WDR91 (WD repeat domain 91)
- WWC3 (WWC family member 3)
- ZFHX2 (zinc finger homeobox 2)
- ZNF358 (zinc finger protein 358)
- ZNF696 (zinc finger protein 696)
- ZSCAN2 (zinc finger and SCAN domain containing 2)
- ZSCAN9 (zinc finger and SCAN domain containing 9)
- ZSWIM1 (zinc finger SWIM-type containing 1)
